RAB5IF
Homo sapiens, CM4AI KOLF21J CRISPRi Gene Perturbation Atlas, Harmonizome

Up-regulated genes (265):
MORN5 OR13A1 MAPK11 CR1 MYOM3 DEXI SPAM1 KLK12 LEUTX GIPC3 HMGA1 OR6F1 CARD14 OR56B2 SLC38A11 TMPPE DFFA S100G ZDHHC24 SYT4 TMEM236 NRIP1 TMEM200C LCT SLC2A7
ENPP6 GRXCR2 SOX30 DNAJB7 LILRA2 PRDM7 C8G GPR22 GPR75 GH1 PEX7 CLCA2 CLRN2 RAI14 GPR101 MTX2 PANX2 C3orf22 LRRC14B FMO4 PI16 BPIFB1 TMEM120A MROH1 OR51B5
GPR35 GALNT5 OPRL1 WNT7A CFAP184 ABCA4 HKDC1 CD160 PRSS38 PLET1 RUVBL1 TANGO6 RGS8 ZDHHC18 NANOS2 CAPN8 LTB SYCP3 DPEP2NB NPSR1 OR51Q1 CD19 DEGS1 OR1A1 CDCP2
ANGPTL6 TEKT1 DRD2 CACNA1E LBHD1 FAM43B SLC22A16 ACAN BCO1 DDX39B WDR76 RAX MRPL36 TFAP2A ECHS1 OTP CELA2B ANO3 TENT4A HK2 ADGRF5 GTSF1 CD276 HRH4 CIMIP2A
COL13A1 ACTL8 ZNF804A GGT6 CD248 TMEM139 PRRT1B FRK NPPC MCEMP1 OR6B1 TRIM7 PFN4 PNMA1 DQX1 MS4A12 ENDOU OR52H1 ZC3H11C BEST3 PTGER2 SMARCD1 FRMD4A MAPK15 CDX1
FCMR KLK15 PRH2 C16orf78 EVL PAGE4 IL40 RBM23 NCAM1 NR1H4 CYP2F1 ALDH3B2 SLC25A45 PTK7 PGA3 MAML2 PLA2G4B WDR73 DAPL1 RB1CC1 IL27 SERPINB3 ACTL10 XCL2 CACNA2D4
P2RY4 ITGA11 TMC8 ZNF91 MATCAP2 SPINK14 C1orf116 CCR3 ARHGEF9 CXCL14 ASB4 NACA2 CBL ZC3H12D DYNAP NPTXR CYP7A1 TAL1 CCDC78 MT4 VTN DNAAF6 RIOK2 SUN3 EVI2A
HPS1 TACR2 ACVRL1 C20orf204 SLC9A3 IFIT2 SYCP2 SACK1H SAR1B SLC12A3 H2BC9 PSCA CLEC20A IFIT1 PPP1R15B GATA5 SAG CCDC27 RERGL IFIT1B RRS1 MYBPC1 LY6L SPMAP2L BACH1
CD68 HPRT1 PGAM4 GML DIRAS2 PCBD2 TMEM235 HTD2 AGBL1 SERPIND1 PPA2 GOLGA4 GCGR FLNA SAMD5 GYPB NRGN PDZD9 SPOCK2 PIK3C2G PTGDR RRAD SLC35G5 TECRL TEKTL1
MEPE PKM HBZ DES SDHAF4 ZBTB16 CHST5 SIM1 SLC35F3 CPA5 CACNA1S NEK8 THEM5 TREM2 DDX43 TKTL1 RAB3D VIT NT5C1A WFDC8 EGR4 UBE2QL1 BHLHA9 SLN STYX
SBK3 CD6 JCHAIN FGF10 PCP4L1 WDR55 RNF113B GSC2 CHCT1 MSMB CREB3L3 E4F1 TRAF3IP3 PPP1R14D TCP11X2
